Organism: Homo sapiens
Source: Enrichr library LINCS L1000 Chem Pert
Set type: genes differentially expressed after treatment with a drug or compound
Resource: https://clue.io/

Up-regulated or higher (201):
CAPN10, NOTCH1, DPM2, STK10, ANKRD12, ALG12, AK2, CDHR1, BUB1, PTK2B, BNIP3, CA4, CCR9, NUP62, EMSY, RAP1GAP, FBXW10B, NVL, LAMP5, CBFA2T2, ADCY9, SYK, CEP68, CTRB2, AGA,
COL10A1, CPNE6, PLS1, CACYBP, BHLHE40, FBXL12, VPS26C, TMEM59L, FERMT2, DHRS7, PDLIM1, BATF, CCL18, FFAR2, ADAMTS7, ASIC2, PGM1, ARID5B, CALM1, DICER1, FRMPD1, APOBR, CLU, VAV3, SMC1A,
BGN, FDFT1, ADCYAP1, ARHGEF2, PNP, APPBP2, TP53, F11R, ADH5, ATXN10, IQGAP1, HNRNPH2, ARHGAP22, ABCA5, LILRB3, OTOF, IGFBP1, UTP14A, CCND1, DLGAP4, CASP6, JPT2, CRISP1, CHRNG, BLCAP,
CD81, ASCL3, CEP72, SQLE, ARHGEF17, APOC1, FGF5, BORCS6, GATD3, GAPDH, PMM2, FAIM, CNKSR1, CAV2, DSG2, ARHGAP19, CLN5, FAM149B1, FOXF1, TRAPPC3, RAB21, GOLGA2, RADX, CACNB1, RENBP,
FZD3, GABRB3, CLN8, CORIN, ATN1, ZWINT, ADAR, FBLN1, B3GALT2, RAD50, CDC40, APEH, CACTIN, CDC20, AKIRIN2-AS1, IL21R, ATP2B1, HBB, NAXD, HDAC6, DLEC1, REEP5, BCLAF1, EPHA3, USP14,
SYNGR3, AAK1, CEP83, ITPR1, C2orf72, CARMIL1, AGK, AKR1B1, OAT, FOXC2, DDX18, EPHA7, PLK1, GULP1, MIA2, HOXA1, AKR1C3, ATXN7L1, AKR1C2, SH3BP5, PPP2R3C, CACNG5, CYP3A7, ATP11B, PROS1,
CHST3, GLI2, FRS2, CCDC144A, CDH17, CD47, APBB1, ITGA2B, UBQLN2, ATRAID, SPAG7, ASMT, ILK, GSDME, ACAA2, ARHGAP33, CNPY2, PPIL2, CROCCP3, AMDHD2, CALU, AMACR, ATP2C1, CCDC106, B9D2,
ATXN2L, APOE, CCDC7, ARPC2, ARHGEF7, PTPN22, RAC2, CLN3, H2BC8, CTBP2, DNMT3L, CHMP1B, ABCA6, CFH, EDEM3, RBM6, COL1A1, CD44, CACNG4, SORBS3, ENSA, CCL17, BIRC5, GCAT, MISP,
INTS3

Down-regulated or lower (188):
NIBAN1 NPAS2 DTX3 LBR PEX11A GAS7 COA1 APPBP2 ARHGEF10 ANKRD12 CPNE3 EED CCT5 ANKHD1 ARMC8 RUNX1-IT1 C2CD2 TAF6 AP4S1 ADAM5 EIF4EBP1 DBN1 GABBR2 H2BC5 HUNK
FXYD3 CD27 CXCL2 IRF5 CDK16 P2RY13 FOXG1 GPM6A PIP4K2B ADCY1 FLJ11292 DEGS1 CDC6 GNB3 DUSP3 CD7 ALOX12 H2AC4 KIFBP HHLA1 CNOT4 ALDH6A1 ACTB ANXA3 GFI1B
BAD DDOST CENPA EID1 APAF1 HSPG2 HUS1 FRAT2 DAXX IKBKE GTF2A1 ARL1 APOOL CCNC FUT2 UBE2A ASTN1 BTD AEBP1 ATP2A3 ATP6V0A1 PSME2 GOLGA4 CES3 TVP23B
TOR1A NFIB ANAPC5 CDC14A C8orf44 GNAS CD86 CDKL5 GUCA2B CENPC FOXN1 ACTA1 LAGE3 PAFAH1B3 RALA COX5B CD47 CLSTN1 TFDP1 TXNL4B GABPB1 CHML DUSP4 CLEC5A SLC35F2
GPER1 GABBR1 ARHGAP26 CACNG2 MOG CCL22 AMD1 MYL9 CHN1 GABRG2 IL1B BCAP29 H2AC8 AMH HPCA CD55 HNRNPC COL5A1 ASNS ZC2HC1C JMJD6 DHX16 ATN1 BCAR3 CALCRL
BTN3A1 C6orf62 ATP2B2 AKAP13 TRMO ANKRD27 ANKLE2 COL4A6 NPHS1 GMIP ARIH2 GK PHC1 ATP8B4 DLX4 ST3GAL5 PTPRC NRSN2 DCAKD FRAT1 PPP1R13B MAPK13 TIMM17B HYOU1 ARHGAP15
PTPN21 GTF2E1 CDC16 GPLD1 BCL6 GUCY1A2 FOLH1 PAK4 CDHR5 TBC1D16 ADI1 LSR AAK1 TGFBR2 ARHGDIB ADPRM ALOX12B CD84 GPATCH3 ADGRE3 ZNF10 MAPK9 CDH18 ABHD2 SACK1E
FLAD1 KLHL35 ATP6V1D ANKRD2 STAT5B ANKRD13C-DT ALAD ASB1 ACTR5 GPX7 FGF18 HADHA CACNG1

Gene set: CPC013 MCF7 24H-s1057-10.0
